Organism: Homo sapiens
Source: Enrichr library LINCS L1000 Chem Pert
Set type: genes differentially expressed after treatment with a drug or compound
Resource: https://clue.io/

Up-regulated or higher (29):
YME1L1, PNP, STX1A, CAPNS1, ANK1, EPAS1, TAF1A, CORO1A, ITIH4, PPIL2, AGL, EIF1AX, EID1, CEP104, WSB1, AAK1, EI24, H2BC8, ITPR1, AOX1, IDH1, BIRC2, ATP2C1, CPOX, CHAC1,
ABR, MTCL1, NPM1, ATP1B1

Down-regulated or lower (20):
- ACSBG1 (acyl-CoA synthetase bubblegum family member 1)
- ACTR5 (actin related protein 5)
- ADSS2 (adenylosuccinate synthase 2)
- ATP5MJ (ATP synthase membrane subunit j)
- BTD (biotinidase)
- CACNG5 (calcium voltage-gated channel auxiliary subunit gamma 5)
- CEP135 (centrosomal protein 135)
- CILP (cartilage intermediate layer protein)
- GLO1 (glyoxalase I)
- GPR161 (G protein-coupled receptor 161)
- H3C11 (H3 clustered histone 11)
- HLA-DMA (major histocompatibility complex, class II, DM alpha)
- KLF3-AS1 (KLF3 antisense RNA 1)
- NR0B1 (nuclear receptor subfamily 0 group B member 1)
- NR0B2 (nuclear receptor subfamily 0 group B member 2)
- PKLR (pyruvate kinase L/R)
- RASGRF1 (Ras protein specific guanine nucleotide releasing factor 1)
- RPS6 (ribosomal protein S6)
- TCFL5 (transcription factor like 5)
- WIPF2 (WAS/WASL interacting protein family member 2)

Gene set: CPC018 MCF7 24H-ly 303511-10.0
